Gene set: H3K36Me3 Epigenome Nucleotide Variations GSE99155 2
Species: Mus musculus
Database: Enrichr library RNAseq Automatic GEO Signatures Mouse
Study: GSE99155
Set type: genes differentially expressed between conditions of a GEO RNA-seq study

Up-regulated or higher (250):
2210409E12Rik, Abcc2, Ace, Actl7b, Adam8, Adamtsl4, Adap1, Adgre5, Adgrg3, Aire, Amn, Ano6, Ano9, Anpep, Aoc3, Apol9b, Aqp3, Por, Arhgap30, Arih2, Atp1a3, Atp1b1, Atp1b2, Atp2b4, Atp9a,
AU015836, AU018091, Avpi1, B2m, Bcam, Bicral, Birc7, Bst2, Ca9, CAAA01093181.2, Calml4, Capn3, Cd300lb, Cd37, Cep55, Chit1, Cidec, Clgn, Cmbl, Col15a1, Col5a3, Col9a2, Cort, Cpxm1, Cubn,
Cyp26b1, Ddi2, Dgke, Dnah10, Dnmt3l, Dok3, Erbb3, Esrrg, Fam151a, Fam178b, Fam25a, Fank1, Fat2, Fbp2, Fcgrt, Fgfr4, Fkbp6, Flrt1, Fmnl1, Folr1, Fxyd6, Gabarapl2, Galnt6, Gjb3, Gjb5,
Gli1, Gm10273, Gm10297, Gm10645, Gm11620, Gm14300, GM15662, Gm20547, Gm20605, Gm21033, Gm21854, Gm29216, Gm3095, Gm3373, Gm8956, Gpa33, Gpr37l1, Gpr4, Gsdmd, Gss, Gsta4, Gstp2, H2-D1, H2-M6-ps, Hck,
Hnf4a, Hormad1, Hoxd4, Hsf2bp, Hspb1, Htra1, Icam1, Icosl, Ifi203, Ifi205, Ifi27, Ifi44, Igflr1, Igll1, Irf7, Itga3, Itgb4, Itpka, Itpr3, Kank4, Kcnd1, Kcng1, Kdelr3, Khdc3, Kiss1,
Klhl13, Krt42, Laptm5, Lars2, Lgals3bp, Lgals9, Lipc, Liph, Manba, Mansc4, Mapt, Mdga1, Mgat3, Mgat4b, Mgat5b, Misp3, Mmrn2, Mok, Mrpl23, Msln, mt-Atp6, mt-Atp8, mt-Co1, mt-Co2, mt-Co3,
mt-Nd1, mt-Nd2, mt-Nd3, mt-Nd4, mt-Nd4l, mt-Nd5, Mustn1, Mybl1, Mylpf, Mzb1, Naaa, Nckap1l, Ngfr, Nos3, Nup62cl, Oas1a, Oas1g, Oas2, P2rx7, Pacsin1, Parvb, Pax1, Pcsk6, Pcyt1b, Pdzd2,
Ggt1, Phf19, Pim1, Pitpnc1, Plekhg1, Plekhg5, Plk3, Plod1, Pou2f3, Prr19, Prss42, Prss50, Prx, Pspn, Ptgir, Pvr, Rab3il1, Rapgef3, Rasa4, Rbpj, Rhox5, Rhox6, Rhox9, Rims1, Rnf128,
Robo3, RP23-221P20.2, Rps6ka4, Rsrp1, Rtkn, Scpep1, Sct, Scube3, Sema4b, Sfmbt2, Sfrp1, Sirpa, Slc12a4, Slc38a5, Slc39a4, Slc44a2, Slc4a1, Slc4a9, Slc51a, Slc7a10, Smox, Sohlh2, Srgn, St8sia1, Stac2,
Stat2, Steap3, Stmn2, Stra8, Me1, Tek, Tesc, Tfpi, Tgm1, Tinagl1, Tmem170, Tmem217b, Tmem40, Trim25, Trim63, Tsx, Tuba3a, Ushbp1, Usp18, Wdtc1, Wnt3a, Wnt7b, Zbtb32, Zbtb7c, Zfp781b

Down-regulated or lower (250):
2610528J11Rik 2810408A11Rik Loricrin Abcb5 Adamts3 Adgrl2 Adrm1b Aldh18a1 Amot Ankrd22 Ankrd49 Aplnr Asb4 Astn2 Atf4 Atxn1l Atxn7l3b Axin2 B3galt6 B9d1 BC023829 Bcl11a Bcs1l Bloc1s6 Bmp2
Bola1 Brca2 Ca2 Cachd1 Calb2 Cbarp Cbr4 Cc2d2b Ccdc7b Ccnjl Cd24a Cdc50b Cdx1 Cdx2 Cfap184 Chac1 Chd7 Coch Col9a1 Coq5 Cpxm2 Crispld1 Csn1s2b Cstf3 Ct55
Ctdspl2 Cyct Cyp26a1 D1Pas1 D2hgdh Dhrsx Dnaaf19 Dnah8 Dnmt3b Dppa3 Dsc2 Dsp Eddm13 Eif3j2 Eif4g3 Eme1 En2 Eomes Epha1 Epha4 Ephx2 Esrp1 Etl4 Etv2 Etv5
Evx1 Fgf5 Fgf8 Fndc3c1 Foxr2 Frmd4b Fst Fzd10 Gbp2 Gbp2b Gm12751 Gm12790 GM20671 Gm21778 GM21967 Gm3055 Gm45194 Gm5124 Gm6166 Gm904 Gps2 Greb1 Gsg1 H2ac25 H3c6
H3f4 Hand1 Herpud1 Hgh1 Hnrnpul1 Hpcal4 Iars1 Ift70a1 Igf2bp3 Igsf10 Il15ra Il24 Il3ra Insm1 Irak3 Irs2 Itih3 Kbtbd6 Kcnj3 Kdr Klhl34 Klhl6 Krcc1 Krt18 Krt8
Lama3 Lcmt2 Lef1 Lemd1 Lhx1 Limd2 Lratd2 Lyset Maf Magel2 Magohb Maml3 Map10 Map1b Mest Mfsd6l Mid1ip1 Mixl1 Mogat2 Msx1 Msx2 Mttp Mycn Nefl Nelfe
Neurog1 Nmral1 Ntn1 Otx2 P2rx3 Pck2 Pcsk5 Pdha2 Pdlim3 Peg3 Pim2 Pkp2 Plac1 Plekhg2 Plekhs1 Prdm6 Prickle1 Prnd Prtg Psat1 Psmb10 Psmb8 Psmc3ip Lars1 Pttg1
Pwwp3b Pmp22 Pycr1 Rasl2-9 Rbm15b Rgs5 Rhox10 Rhox13 Rimbp3 Snurf Rpl30-ps9 Sall3 Sash1 Tdh Sema6a Sfn Sp5 Shf Skic2 Slc16a2 Slc1a4 Slc25a11 Slc25a34 Slc44a5 Smarcd1
Sox11 Sox9 Sp140 Sp8 Spag4 Sprr2a2 Sprr2a3 St6gal2 Stc2 Stx3 T Taf10 Tapbpl Tasp1 Tcf4 Tenm3 Tenm4 Tmed2b Tmem125 Tmem141 Tmem88 Tmprss2 Togaram1 Topaz1 Trh
Trim30d Tro Trpa1 Ttc29 Usp26 Usp29 Vps53 Vrtn Vstm2b Wnt3 Wnt5b Wnt8a Wt1 Xlr3a Xlr3b Xlr4a Zbtb33 Zfa-ps Zfp408 Zfp608 Zfp677 Zfp771 Zfp94 Zic2 Zswim4
